Organism: Homo sapiens
Source: Enrichr library LINCS L1000 Chem Pert
Set type: genes differentially expressed after treatment with a drug or compound
Resource: https://clue.io/

Up-regulated or higher (78):
- CNPPD1 (cyclin Pas1/PHO80 domain containing 1)
- TBC1D1 (TBC1 domain family member 1)
- CLCN7 (Cl-/H+ antiporter 7)
- CDH3 (cadherin 3)
- DKFZP434A062 (uncharacterized LOC26102)
- CASP6 (caspase 6)
- CFAP68 (cilia and flagella associated protein 68)
- CLTA (clathrin light chain A)
- SPP1 (secreted phosphoprotein 1)
- INPP5B (inositol polyphosphate-5-phosphatase B)
- COPS7B (COP9 signalosome subunit 7B)
- PWP1 (PWP1 homolog, endonuclein)
- CHRDL1 (chordin like 1)
- NCR3 (natural cytotoxicity triggering receptor 3)
- HUS1 (HUS1 checkpoint clamp component)
- CEP72 (centrosomal protein 72)
- GMNN (geminin DNA replication inhibitor)
- AK2 (adenylate kinase 2)
- TAX1BP1 (Tax1 binding protein 1)
- CDS2 (CDP-diacylglycerol synthase 2)
- DDX4 (DEAD-box helicase 4)
- CBFA2T2 (CBFA2/RUNX1 partner transcriptional co-repressor 2)
- ITGA4 (integrin subunit alpha 4)
- PHKA1 (phosphorylase kinase regulatory subunit alpha 1)
- CCL8 (C-C motif chemokine ligand 8)
- APRT (adenine phosphoribosyltransferase)
- MTMR7 (myotubularin related protein 7)
- NR3C1 (nuclear receptor subfamily 3 group C member 1)
- RPL39L (ribosomal protein L39 like)
- CHRNG (cholinergic receptor nicotinic gamma subunit)
- LONRF3 (LON peptidase N-terminal domain and ring finger 3)
- H2BC8 (H2B clustered histone 8)
- AOX1 (aldehyde oxidase 1)
- CDK2AP1 (cyclin dependent kinase 2 associated protein 1)
- IFT122 (intraflagellar transport 122)
- MAP2K2 (mitogen-activated protein kinase kinase 2)
- ANKRA2 (ankyrin repeat family A member 2)
- NAXD (NAD(P)HX dehydratase)
- BAX (BCL2 associated X, apoptosis regulator)
- ABL1 (ABL proto-oncogene 1, non-receptor tyrosine kinase)
- BATF (basic leucine zipper ATF-like transcription factor)
- NPHP4 (nephrocystin 4)
- CACYBP (calcyclin binding protein)
- DLGAP4 (DLG associated protein 4)
- CRK (CRK proto-oncogene, adaptor protein)
- DCAF11 (DDB1 and CUL4 associated factor 11)
- CR2 (complement C3d receptor 2)
- MT1G (metallothionein 1G)
- CLPX (caseinolytic mitochondrial matrix peptidase chaperone subunit X)
- ITGA2 (integrin subunit alpha 2)
- BTF3P11 (basic transcription factor 3 pseudogene 11)
- HBS1L (HBS1 like translational GTPase)
- CIZ1 (CDKN1A interacting zinc finger protein 1)
- TAF1D (TATA-box binding protein associated factor, RNA polymerase I subunit D)
- GHR (growth hormone receptor)
- EMG1 (EMG1 N1-specific pseudouridine methyltransferase)
- CA12 (carbonic anhydrase 12)
- CDC20 (cell division cycle 20)
- GCLC (glutamate-cysteine ligase catalytic subunit)
- HTR5A (5-hydroxytryptamine receptor 5A)
- DNAJC9 (DnaJ heat shock protein family (Hsp40) member C9)
- HBB (hemoglobin subunit beta)
- CDK2 (cyclin dependent kinase 2)
- RTN3 (reticulon 3)
- NOTCH1 (notch receptor 1)
- ATP1B1 (ATPase Na+/K+ transporting subunit beta 1)
- CRISP3 (cysteine rich secretory protein 3)
- ARHGAP33 (Rho GTPase activating protein 33)
- KRIT1 (KRIT1 ankyrin repeat containing)
- ARHGAP28 (Rho GTPase activating protein 28)
- FERMT2 (FERM domain containing kindlin 2)
- CFAP45 (cilia and flagella associated protein 45)
- EP400 (E1A binding protein p400)
- DLGAP1 (DLG associated protein 1)
- DSG2 (desmoglein 2)
- RASGRP2 (RAS guanyl releasing protein 2)
- GPATCH8 (G-patch domain containing 8)
- NBR1 (NBR1 autophagy cargo receptor)

Down-regulated or lower (16):
IKBKB, ABCD3, CCL18, ABHD5, NOP14-AS1, ABHD2, WASHC3, ZSCAN18, LOC644450, CLPP, APAF1, SMYD3, PCMT1, CTNND1, ASIC2, GCAT

Gene set: CPC006 HT29 24H-np-001236-40.0
